# AURKA.AURKB.AURKC.LCK PCLB002 HCC515 24H:BRD-K59369769:10

Organism: Homo sapiens
Source: KEA3, L1000FWD kinase drug targets library
Content: genes that change under drugs that target the kinase (L1000)

Genes (415):
A2M, ABCC3, ABCC4, ABL1, ACACB, ACAT2, ACLY, ACSL1, ADCY1, ADH1B, ADIPOQ, ADRB2, AK2, AKR1C1, AKR1C2, AKR7A2, AKR7A3, ALCAM, ALDH1A3, AMIGO2, ANPEP, ANXA4, ANXA6, APOL1, APOLD1,
AQP3, ARHGAP29, ARHGEF18, ARHGEF7, ARL4C, ARL6IP5, ASNS, ASS1, ATP11B, ATP2B1, ATP6AP1, ATP6V0E1, AURKA, BAD, BASP1, BHLHE41, BHMT2, BIK, BLVRA, CACNA2D2, CADM1, CAPN1, CASP8, CBS, CCDC86,
CCL19, CCL2, CD14, CD163, CD69, CD81, CD9, CD99, CDC20, CDC25B, CDC45, CDH1, CDKN2C, CEACAM6, CELSR2, CENPE, CENPF, CENPI, CFH, CHD1L, CHST2, CKB, COBL, COCH, COL3A1,
COL8A2, COLEC12, CORO1A, CRLF1, CRYBG1, CSGALNACT1, CST1, CST3, CST4, CSTA, CXCL1, CXCR4, CYB5R1, CYCS, CYP1B1, CYP51A1, DBI, DCN, DDX3X, DHCR24, DHCR7, DHFR, DKK3, DLG5, DLK1,
DNAJA3, DSG3, DUSP5, DUT, E2F2, EBP, ECM1, EDEM1, EDNRB, EIF1AX, EIF2S3, EIF5, ELOVL5, ELOVL6, EMP3, ENDOD1, EPCAM, EPHA3, EPHB2, ERBB3, ERCC5, ERP44, ETS2, ETV5, EZR,
F13A1, FABP4, FADS1, FADS2, FASN, FBLN5, FBP1, FDFT1, FDPS, FEZ1, FGFBP1, FGFR2, FHL1, FOXO3, FRZB, FSD1, G6PD, GAB2, GAD1, GALE, GALNT2, GARS1, GAS7, GBP1, GCLC,
GGPS1, GLA, GLUL, GPC4, GPM6B, GPX3, GRB14, GREB1, GREM1, GRIA2, H1-2, H2AC6, H2BC12L, H2BC21, H2BC5, H2BC7, H2BC8, H3-3B, H3C10, HACD3, HBB, HDAC9, HEATR1, HERC5, HERC6,
HERPUD1, HEY2, HLA-DQA1, HMGCR, HMGCS1, HMOX1, HNRNPDL, HSD17B7, HSP90AB1, HYAL1, ID1, ID4, IDH1, IDI1, IER5, IFI44, IFI44L, IFI6, IFIT1, IFIT3, IFITM1, IGF2BP3, IGFBP3, IGFBP4, IGKC,
IGL, IKZF1, IL1R2, INSIG1, IRF4, ITM2A, JUN, JUND, KCNJ16, KDM3A, KIF20A, KLF2, KLHL9, KLK10, KLK11, KRT13, KRT19, KRT23, LAMP1, LDLR, LIMCH1, LSS, LTBP1, LTF, LUM,
LYN, MAF, MAGEA3, MAGEA6, MAN1A1, MAOA, MAP3K5, MAP4K3, MBP, ME1, MEF2C, MET, METRN, MGLL, MICAL1, MLF1, MLLT11, MMP9, MPZL2, MRPS31, MRTFB, MSH6, MSMO1, MT1G, MT1X,
MUC5B, MVD, MXRA5, MYH10, MYH11, NAP1L1, NAT1, NBL1, NCAM1, NCF1C, NDUFA13, NEU1, NPC1, NPDC1, NQO1, NR1D2, NR2F6, NR4A2, NRG1, NRGN, NSDHL, NTS, NUDT4, OAS1, OAT,
OGDH, PBX1, PCK2, PCLAF, PCNA, PDZK1, PEG10, PERP, PGD, PHKA1, PHLDA1, PIGB, PIK3R1, PIMREG, PITX1, PLA2G2A, PLA2G4A, PLAAT3, PLAC8, PLAGL1, PLEKHJ1, PLK1, PLK2, PLLP, PLPP3,
PNPLA3, POLR2I, PRAME, PRDX6, PRKACB, PRKCZ, PROSER1, PRP4K, PRR15L, PRSS21, PSAT1, PSEN1, PTGS2, PVALB, PYCR1, QPCT, RANBP1, RAPGEF2, RCN2, RDH11, RGS1, RGS2, RPL37A, RPS11, RSAD2,
RTN4, RTP4, S100A8, S100A9, S100P, SALL1, SAR1A, SAR1B, SC5D, SCD, SCGB1D2, SCGB2A2, SEMA3C, SERPINA5, SERPINB2, SERPING1, SKIC8, SLA, SLC1A1, SLC1A4, SLC2A10, SLC38A1, SLC47A1, SLC4A4, SLC5A3,
SLC7A11, SLC7A7, SMS, SMYD2, SNAI2, SOSTDC1, SOX9, SPINT2, SPTBN1, SQLE, SREBF2, SRSF10, SSBP2, SSR4, SST, ST3GAL5, ST6GAL1, ST6GALNAC5, STC1, STC2, STK24, SYNCRIP, TACSTD2, TAX1BP1, TBC1D16,
TBX2, TCL1A, TCN1, TENT4A, TFAP2B, TFF1, TFF3, TFPI2, TFRC, TGFA, TGFBI, THBS1, TIMP3, TIMP4, TKT, TM7SF2, TMEM41B, TMSB15A, TNFRSF12A, TNFSF10, TOPBP1, TOR1A, TOX3, TPD52L1, TRBC1,
TRIB3, TRIL, TRIM29, TSC22D3, TTC27, TXN, TYMS, UBB, UBE2N, UBR7, WASHC4, WFS1, WWTR1, ZBTB18, ZNF185
